Set: BRD-K14055576
Species: Homo sapiens
Database: Harmonizome dataset LINCS L1000 CMAP Chemical Perturbation Consensus Signatures
Set type: small molecule perturbation
Association: gene-small molecule associations by differential expression of gene following small molecule perturbation
Measurement: gene expression by L1000 assay

Increased expression (69):
CHMP4A, GNAI1, PRKD1, PXDC1, DUSP13B, TRPM1, PCDH11X, LRRTM4, DIPK1A, GPD2, LZTS1, FBXL8, KCNK7, ID4, OR7A10, NSF, AGPS, CSF2RA, MTNR1A, POLR1C, MASP1, SPATA31F2P, GRIA3, ZNF132, SERPINB13,
SLC7A10, RUBCNL, ADCY10, THY1, SART3, ACHE, ZNF749, CDX2, GRM5, KLK12, PCCA, SLC2A11, CR1, RAD21L1, IFNA8, P2RY14, EXTL1, FOXK2, ADAMTS13, OR2W1, LPAR3, KLK13, CTAG2, SNF8, RASAL2,
LINC02249, CGREF1, SLC52A1, IL2, GNA13, RALYL, ST8SIA1, ENTPD2, KCNF1, DPEP1, KIAA1549L, ANKRD36BP2, MTUS2, WRNIP1, ATXN2L, LRP1B, RPE, ANXA11, SULT4A1

Decreased expression (47):
- ELP1 (elongator acetyltransferase complex subunit 1)
- SH3BP5 (SH3 domain binding protein 5)
- HSPA8 (heat shock protein family A (Hsp70) member 8)
- SHROOM2 (shroom family member 2)
- RAP2C (RAP2C, member of RAS oncogene family)
- FBXW2 (F-box and WD repeat domain containing 2)
- SIGLEC15 (sialic acid binding Ig like lectin 15)
- SLC6A4 (solute carrier family 6 member 4)
- MAN1A2 (mannosidase alpha class 1A member 2)
- MPHOSPH10 (M-phase phosphoprotein 10)
- CCT4 (chaperonin containing TCP1 subunit 4)
- PSIP1 (PC4 and SRSF1 interacting protein 1)
- HS3ST3A1 (heparan sulfate-glucosamine 3-sulfotransferase 3A1)
- LSM5 (LSM5 homolog, U6 small nuclear RNA and mRNA degradation associated)
- MACF1 (microtubule actin crosslinking factor 1)
- ARHGEF3 (Rho guanine nucleotide exchange factor 3)
- RO60 (Ro60, Y RNA binding protein)
- RAB11FIP2 (RAB11 family interacting protein 2)
- GRK5 (G protein-coupled receptor kinase 5)
- TOE1 (target of EGR1, exonuclease)
- RPL26 (ribosomal protein L26)
- CA5B (carbonic anhydrase 5B)
- UBOX5 (U-box domain containing 5)
- FGFR4 (fibroblast growth factor receptor 4)
- FAM124B (family with sequence similarity 124 member B)
- PUS7L (pseudouridine synthase 7 like)
- RAB35 (RAB35, member RAS oncogene family)
- GRK4 (G protein-coupled receptor kinase 4)
- B3GNT4 (UDP-GlcNAc:betaGal beta-1,3-N-acetylglucosaminyltransferase 4)
- IL15RA (interleukin 15 receptor subunit alpha)
- TMEM120B (transmembrane protein 120B)
- TIMM9 (translocase of inner mitochondrial membrane 9)
- PLSCR3 (phospholipid scramblase 3)
- SNRPN (small nuclear ribonucleoprotein polypeptide N)
- MGAT5 (alpha-1,6-mannosylglycoprotein 6-beta-N-acetylglucosaminyltransferase)
- RPS27A (ribosomal protein S27a)
- FZD8 (frizzled class receptor 8)
- DST (dystonin)
- PRSS53 (serine protease 53)
- PRDM10 (PR/SET domain 10)
- FKTN (fukutin)
- GLUD1 (glutamate dehydrogenase 1)
- UTP20 (UTP20 small subunit processome component)
- SGMS1 (sphingomyelin synthase 1)
- TNIP1 (TNFAIP3 interacting protein 1)
- FOXN3-AS2 (FOXN3 antisense RNA 2)
- PCDH12 (protocadherin 12)
